Organism: Homo sapiens
Source: Enrichr library Diabetes Perturbations GEO 2022
Set type: genes differentially expressed in disease samples or models against controls
Resource: https://appyters.maayanlab.cloud/#/Gene_Expression_T2D_Signatures

Up-regulated or higher (143):
FGF20, TCF23, ITGAX, TMEM52B, APOBEC2, NLRP8, GNLY, TNFSF18, CYLC2, IL12B, BEND2, PTH2R, SHC3, CCL5, HCRTR2, GOLGA6A, MYADML2, KSR2, CCDC68, IL5, HELT, CLEC18B, ERICH2, FAM209B, ANXA8L1,
VCX, CACNG2, TRPM5, GPR37L1, GABBR2, LRAT, RSPH10B2, ST8SIA6, TMEM150B, CCDC160, GPR158, CR2, CHRNE, TSPAN19, PZP, SLC10A6, TTC29, DLL4, SLC7A13, KCNH6, CTAGE9, APOBR, KCNK10, AKR7A3, PCDH1,
KIF5C, CR1, KCNG4, SLC4A10, PLA2G4F, RPL36A-HNRNPH2, ROPN1, HRG, EFNA2, NME9, SHISA7, PSG11, ZC3H12D, HBA2, ADGRL3, RFPL4A, CEACAM3, JAKMIP2, CTRL, HSPA6, PGBD3, CORT, PALM3, NEDD8-MDP1, ZSCAN10,
NWD1, SNURF, ATP1B4, TEX14, RASSF10, SLCO6A1, LIPM, SLC35G5, PACSIN1, FAM110C, LILRA6, SOX11, PHOX2A, CDRT4, CAPN9, CELF4, CCL20, FABP2, CATSPERB, KCNJ4, ZNF835, ATP12A, NKX3-2, GIMAP1, LRRIQ4,
TTC6, MYT1L, TDRD10, FGF17, P2RY6, HSF5, SPDYE11, HES2, ST6GAL2, MROH7, PCYT1B, ZNF709, ARL13A, FAM86B2, KCNJ10, TERB2, ACP7, SLC3A1, FNDC11, EMX2, ACSM6, MIXL1, TCHH, C1QB, PCDHB6,
FFAR3, HOXB13, ANO9, UCN2, DND1, KCNK17, SYT13, EXOC3L4, RIPPLY2, REM2, HS3ST2, SELE, HYDIN, CBY3, METTL24, DGAT2L6, CELF5, JAK3

Gene set: GSE149294 DOXY tet-shRSPO3 Hs AbdomAdipocytes
Study: GSE149294
